# Saquinavir_COLO 205

Organism: Homo sapiens
Source: Harmonizome dataset Tahoe Therapeutics Tahoe 100M Perturbation Atlas
Set type: drug perturbation
Association: gene-drug perturbation associations by differential expression of gene following drug perturbation
Measurement: gene expression by RNA-seq

Saquinavir perturbation in COLO 205 cell line (Tahoe Therapeutics)

Increased expression (100):
LMO7, LRCH1, SMAD3, SPTBN1, NFAT5, ITGA2, TMC5, B4GALT5, SLC12A2, GCLC, SPATA13, AKAP13, EPS8, ERC2, ETV6, SIPA1L2, BAIAP2L1, EXT1, YWHAZ, DNAJC3, EPSTI1, ATP1B1, MBNL2, HKDC1, FNDC3A,
MAN1A1, AHI1, TRIM2, ITGA6, UBC, TJP1, LIMA1, PTBP3, TNFRSF21, SYNE2, SERPINB1, HSPA5, MAP7, NT5C3A, MCU, ABHD2, DNAJC15, IFNGR1, FNIP1, GFPT1, FAT1, TOX3, C6orf132, MED13, ARHGAP5,
ADAM10, ERBIN, TSC22D1, TM4SF19, SIK3, STAT3, CTNNA1, IQGAP1, TMEM65, B2M, TMEM123, LURAP1L, RUNX1, ANXA2, HSP90B1, N4BP2L2, PGK1, RABGAP1L, RHOBTB3, KYNU, FNDC3B, MYO1E, SOX9, PIBF1, PDIA3,
HS2ST1, COPA, LRRFIP1, SEC31A, PERP, CTSB, SEC24D, BCL2L1, LPP, IGF2BP2, CMPK1, DIP2B, ABLIM1, PPP1CB, MACC1, MAP3K5, ANXA1, NCEH1, GAREM1, GPCPD1, YAP1, KLF5, CEMIP, FAM120A, CYP3A5

Decreased expression (100):
TPT1, PTMA, INTS6, STAT1, VCL, RPL35A, TRIO, EGR1, MT2A, NPSR1, RPL23, FTL, GMDS, CHST11, AGAP1, TMSB10, LOC102724023, NDRG1, XAF1, LCN2, STS, PLSCR2, WSB1, RAD51B, HNRNPA2B1,
RNF213, SAMD12, MUC20, PRRC2C, HNRNPH1, POLR2A, RIGI, RPL37A, RPL31, RPL34, SQSTM1, S100P, HLA-B, ANKRD10, ZMYND8, RPL26, SP100, BABAM2, RPS3, STK39, DSCAML1, RPS29, ARHGAP26, DDX5, IGF1R,
MYH9, RPL19, MPHOSPH8, PATJ, NCOA7, CCNL1, APLP2, VOPP1, RPS27, CLYBL, EEF1D, TUFT1, HDAC4, GRIN2B, RPL9, RPLP2, RPS19, RPS24, FUS, ABCA1, TBC1D22A, TRA2B, SCD, RPS6, ATF4,
RPLP1, GBE1, SLC16A3, RPS27A, RPL36, OAS1, NKD1, RPL13A, VEGFA, LMNA, OAS2, TNS3, ARHGEF10L, PDE4D, DNAJA1, SPTAN1, AHNAK, RPS16, SRSF6, DDIT3, RPS21, RPL36A, UBE2B, RPS12, ACTG1
